Gene list: CRCGN008_HEPG2_24H:G16
Species: Homo sapiens
Database: Harmonizome dataset Carcinogenome Chemical Perturbation Carcinogenicity Signatures
Description: withaferin-a 2.5 um perturbation at 24 h in HEPG2 (Carcinogenome)
Set type: small molecule perturbation
Association: gene-small molecule perturbation associations by differential expression of gene following small molecule perturbation
Measurement: gene expression by L1000 assay

Increased expression (1000):
CDPF1, LCN2, HMOX1, ABHD4, DNAJB2, KLHL21, MCOLN1, MLLT11, FOSL1, CIAO3, FOS, KDM3A, TXNRD1, NR1H2, BIRC2, P4HA2, EGF, TIMP2, CNPY3, H2BC12, BAG3, BAD, GPER1, PRKCD, TESK1,
HSPA1A, MICALL1, FRS2, CYCS, HSPB1, ADGRE5, TIPARP, GFOD1, CTSL, TLR6, MED17, NPC1, ADI1, GFPT1, YTHDF1, RRS1, PLA2G4A, NME8, RXYLT1, DHX29, BLCAP, P2RX2, ZNG1A, PTPN1, CABP2,
IGHMBP2, CLPX, SFTPB, TERF2IP, CORO1A, RNASE7, SAMD4B, FOXO4, CRYBA4, PPP2R5A, PKN1, ICAM5, SLC9A3, GOLT1B, PSMD9, TSC22D3, CEACAM4, GJA9, FFAR3, OSGIN1, DNM1L, CBR1, TUFT1, MAGIX, EMX1,
FOXB1, TWF2, PITX3, PPP1R13B, CTNNAL1, NCF2, H1-5, DOT1L, SARAF, OMP, ATP6V0C, BRSK2, MTNR1B, FRMPD4, ATP6V1D, HDAC5, CACNA1E, PSTPIP1, GRAPL, ZFP36, FOXL1, NTN1, NRDE2, CARMIL1, FOXC2,
DUSP14, TULP1, BMP3, CHRNA6, UFD1, GLP2R, RNMT, MGRN1, AANAT, NFKBIL1, TMEM223, MAP3K14, OPRD1, FOLR3, WNT8B, ALAS1, SUV39H2, UBN1, CAPN11, CCP110, RGS2, TRPV4, GNAT2, OFD1, CEP57,
HSPA1B, GADD45B, ELL, CCNF, CRYGC, PHKG1, MTCH1, CYTH3, FSCN2, PYGO1, GTF2IRD2B, CLK3, KCNB2, CFP, EMSY, MMAB, TLR1, PCDHGA11, PLEKHH3, VCPIP1, TSSK1B, SNAI1, CNGA1, HSPA6, CRYGA,
PRDM8, MALT1, PTPN21, GPR45, IFNW1, OSER1, RUSC2, ATG101, MYF5, PITPNM3, APOBR, GCGR, NPVF, TREML2, TLX2, KCNC4, CHD6, ROM1, CSF3R, DNTTIP2, IL37, EDDM3B, NEUROG2, SSTR1, H3-4,
CDX4, SYF2, SMIM40, HTR1B, STX3, GBX2, HCK, CACNA1S, CBARP, FOXD3, GIPR, FOXD2, PTCRA, PLEKHO2, CLCN4, COL19A1, ALOXE3, CABP5, KLK14, POU6F2, BNIP3L, ZNF668, PPP1R15A, S1PR4, GADD45G,
KCNE1, PICK1, MPIG6B, IRX4, FEZF2, ZSCAN26, HACD3, ZBTB6, GRK1, TEX12, ZFAND5, CENPQ, GCNT4, CLN8, BCL2L10, OTUD7B, CYSLTR1, NUP58, SQSTM1, GSC2, PLA2G2F, PELO, ROBO3, MACO1, ANP32D,
CDCA4, LMX1B, FASTKD5, RIPK1, EFNA2, MAP1LC3B, SNCB, ADRA1B, CCDC121, SLC49A3, ACSM1, LILRA1, AGBL3, DDIT4, H2BC17, ULK1, CASS4, RAD21L1, CLEC4A, ANKS1B, PIK3R2, BARX1, TLX3, KNL1, LY6G5C,
BEST1, IRGC, NOX3, PADI4, CHRNB4, ATP1B4, PXDC1, HCN4, ACOXL, H2BC3, KDM5A, PMAIP1, SEMA7A, HOXB8, LOC128125814, ZNF154, ONECUT1, PDE7B, MC3R, NGF, CCKAR, TBR1, MLNR, PPARGC1B, MTRF1L,
HIC1, DOC2A, IER2, CEACAM8, SIX2, FOXO3, GJA8, PAQR5, MYH13, CLDN14, FBXO7, ADAM7, GCM2, DNAAF8, TAF7L, SPIN2A, MBOAT7, IFNA1, YPEL5, SLC2A4, ZNF674, ALOX12B, GJA3, EDDM3A, EED,
MYL11, ADRA2C, GRIK3, ZFX, USH2A, ADAMTS8, GPATCH2L, ZNF34, NKX2-1, EPB41L4A, TACR3, UCN, NKIRAS2, KLK5, RAB40A, UCP1, TP73, ARL4C, DMRT1, ALX4, ZBTB43, RMC1, CRYBA1, HCCS, RARG,
DUX4, TRIB3, EVC, NEU2, FGF22, TBXA2R, HPSE, CACNA1F, ST8SIA2, SOX18, TAS2R10, PDE6C, TENT4A, NPAS1, IL18, MCHR1, SULT1E1, FBXO24, CNPY3-GNMT, ETV2, LEMD3, CDK5RAP2, MAGEB1, OR7A10, PEA15,
OSBP2, XCR1, EPN3, GTPBP10, THAP9, TESPA1, ANKRD1, ASB7, PKD2L2, ATF3, FAU, RELB, GDAP2, PPP2CB, ZFPM1, ASIC4, PMM2, TPSD1, PGLYRP1, NUDT9, AIFM2, PRSS22, CACNB4, CEBPE, ITPR2,
RORC, IKZF4, ADGB, LBX1, VPS50, TSKS, ZNF771, LGALS12, CDKL5, WNT11, NMUR1, SCARF1, IFNAR1, USP3, CSF2RA, LAMP2, TEF, HTR1D, DKKL1, SLC31A2, SLC25A30, PCDHA10, TIGD6, OVOL3, YME1L1,
KCNQ4, MAGEB3, PSORS1C1, DUSP21, TRIT1, KRT5, TFAP2C, MROH7, FOXD1, BBC3, HROB, KIAA0513, ABHD8, UBXN1, SPX, KCTD5, TRAPPC6A, SOX14, TLL1, SPMAP2, SCRT1, ZNF81, LIN7A, LINC02210-CRHR1, NPHP1,
PPM1D, SORBS3, MMP23B, SPO11, PPP1R37, H2BC21, LHB, LRTM1, PRAMEF10, ELOA2, CLIP4, RAPSN, TMBIM1, GRIN2A, ANTXR1, PDE6A, INPP5K, PTK2, AIPL1, RFX4, SLC4A5, DUSP11, H2BC6, ZNF557, IL22,
OR1A2, GRM2, DYSF, KLK10, CTDP1, IGF1R, MGAM, CYP4F11, FGF8, PF4V1, DHDDS, NDST1, GEMIN7, GPR25, ZBTB7C, MORN1, CNGB1, PRDM11, SNCA, EDN1, TNFRSF12A, KCNA10, H2BC4, ZNF80, BCAM,
CRX, CXCR1, E4F1, LAMB4, SEMA6C, SH2D3C, NXPH4, SEMA3D, KRT12, CYP2A13, RFPL1, OCM2, GUCY2F, SNAPC2, CNTN5, SDK2, TP53BP2, MMP1, NRL, DPF1, SSX1, CCDC70, TBP, PILRA, TAS2R3,
TRMT2A, RBM22, S1PR2, PAPOLB, SLC25A31, IQSEC2, RASSF1, UTP14A, HIVEP3, PRMT8, OVOL1, BPI, SPICE1, POU4F3, CAB39L, CD63, KIAA0319, ZSCAN2, NPC2, LCOR, LOC100996750, KLK11, YAP1, SLC3A2, KIF17,
ZNF234, SRPK3, MARK2, ARMCX5-GPRASP2, NCF4, GPR27, DAZAP2, ZNF407, PPEF2, SLC28A3, ERO1B, MMP24, ST7L, KITLG, GABRQ, CLCN7, CCIN, DSTYK, GIT2, P2RX3, TXNL4B, ASB8, MAFB, CARD9, TAF6L,
ATP6V1E1, RNF114, MCPH1, IFNA8, GPR173, PIK3CA, CALHM2, SRP14, LHX5, TTC21B, GP9, SCPEP1, DNAJC28, OR3A1, KCMF1, DDN, POU1F1, CCT8L2, RAX, RAB27B, NPPB, KRT36, ZXDB, ADAM30, ANXA2,
FAM53C, ZER1, LRAT, GNAT3, LTB, TRIM49B, GBX1, ACR, ISCA1, RLBP1, NPY4R2, LRRC8E, MED25, AP3S1, PLCH2, GJC2, ZNF787, ROBO4, ZNF343, TBX4, GTF2E2, MAFG, KRTAP1-3, WDR47, MAPK4,
HMX1, CREBBP, HCRTR1, SSTR2, GDPD5, LPAR4, PDE6H, CDK7, KLHL24, LMTK2, IGF2BP2, PARD6B, SLC6A9, OR1D4, ACTL6B, NEUROG1, TNNI1, CYTH4, CFAP46, IL17F, HOXA6, GPX5, IL18BP, DEFA4, PRKCG,
NPBWR2, KRTAP9-9, ZNF585B, RIPPLY3, CWH43, DSG1, RPS6KB2, NPL, HOXD3, ZNF205, TUT7, RBPJL, MYH7, STX5, ADCY10, SPATA31A3, ZNF473, SLC22A1, SYDE1, IL1RAPL1, GALR1, ADGRG3, SCN7A, RND1, SCN10A,
TAF7, SCN3B, FETUB, NEUROG3, CABP1, RGS19, FAAP20, ZNF609, CD244, ZFPL1, MTFR1, TRPC5, HTR3B, OR2J2, GHSR, PLD2, NEURL1, CHIC2, MYO1F, ZBTB33, H2BC9, GPR135, MTMR7, GLRA1, DUSP7,
KDM5C, PBOV1, RC3H2, SLC6A5, HSFX2, ZMYM5, MAP3K13, MPL, DLGAP1, BRS3, CXCR2, MCUR1, GRIN2D, YAF2, MORC1, ATP6V0B, KISS1, PPP1R2, MAGEC3, TNFAIP8L2-SCNM1, RRAGC, GPR4, IMPG1, IL36R, TM9SF2,
FGF18, SOX21, TRMT61A, MAFF, EXO5, AMN, DCUN1D2, MAD2L1BP, VPS37B, GNPDA1, YIF1B, QPCTL, BTC, EMC3, RXFP3, UCP3, F2RL2, CLDN8, RIC3, CCDC144A, TP53TG5, PRDM9, GADD45A, RIOK3, GNAT1,
PGRMC1, HPCA, OSGIN2, PPIL6, ABCD1, ATP6V0D1, SPATA6L, NCOA3, DOC2B, GJA5, CHRND, MAP7D1, FRMD1, SLC22A11, H1-1, TNNT3, OR11A1, ADRA1D, PDE12, NPIPA6, MSH4, DENND3, IL11, ATP6V1H, CACNG1,
FES, KCNV2, HSPA1L, PHF13, OR10H2, ERN1, MAGEB4, MYL7, SHH, NEUROD2, HSF1, MAPRE2, PPP1R2C, TAS2R13, RTN4, IL1B, UBQLN2, VWA7, KRTAP2-3, TAS2R9, KLF13, GLRA3, CACNG2, CDH9, SLC75A1,
SLCO1B1, ZNF384, OTOR, OCLN, PTMS, ZNF362, CRYBB1, GPRIN1, IL5, DIAPH3, IPO13, KLHL36, JMJD6, PCDHGA1, GHR, ARHGAP45, LITAF, AFF3, KHDC4, LOC124900275, PI3, TNFRSF10D, MARK4, LRIT1, FUT1,
CRISP1, IFNA2, SEC14L4, LOC124907012, SPSB3, PTTG2, UBE2L6, BRME1, SPRING1, MYCL, FAM110B, OPN1MW3, NHLH1, GRM8, PLEKHB2, ADAM15, PELI1, UNKL, MSX2, TRAM1, TFDP3, NR5A1, REPS2, CASR, TXNRD2,
H4C7, SIGLEC9, RETN, PDZD7, CRHR2, ELAVL2, AP4E1, EPX, PRKAA2, TES, P3H2, PPARD, KCNK7, ATP2B3, CHAMP1, MARCHF1, GABARAPL1, FGF12, EN1, LYN, LRRC3, AGTR2, TFAP2A, MGAM2, HSPBAP1,
ZNF821, ZBTB10, BTNL2, PURG, SNX15, CHRNB3, ANGPT4, MYOZ1, CIRSR, RASAL2, ELP3, PGAM2, H2AC4, H2BC14, ID2, CD55, ZNF225, ZSCAN16, PRRG2, KRT14, PLEKHM2, RNF11, ANKRD2, CD9, PANX1,
SLC15A3, ADAM29, ZNF646, ZFTRAF1, STMN3, HHLA2, SYNPO2L, GRIK4, HTR1A, DRD4, KRT35, F11R, EXOC6B, TRPV5, DNAJB4, CIC, AVPR1A, GSK3A, PHF1, PAGE1, CYSLTR2, NTRK1, TREX2, PGK2, TSGA10,
NOTCH1, BCL6, KCNG1, TLX1, CSNK1G1, LOC114841035, MCF2L2, ZRSR2, MBTD1, NEUROD4, RPRM, LRP2, ZNHIT2, CASQ1, RAB6A, ZNF10, FABP3, GCC1, CDY1, AHDC1, PGP, MYH8, SPI1, SPATA31C1, GNGT1,
CR1, NINJ1, MYH15, COL2A1, FAM135A, APBB2, HSF4, NRGN, ABCA12, SLC2A11, MYOZ2, CELF3, HEYL, DNAJC6, LRRC2, FCER1G, POMT2, OR2F2, SCNN1D, OR3A2, CACNG3, OPRL1, REEP5, TSPAN2, ZNF391,
MOSPD1, TEX28, PPP2CA, NKX2-8, ATG3, TBC1D30, PPIE, IMPG2, GUCA1B, CEBPG, MTSS2, DRD3, ZNF157, NT5M, CENPC, GP6, GLE1, C5AR2, RNF25, MYH4, UBE2B, PAX4, RTF2, SOX1, TRAF6,
PDGFB, WNT3, CDH22, VHL, MAPK8IP1, CEP41, MPPE1, AK8, NHERF2, SPTLC2, MAPKBP1, ZC3H3, C6orf89, PRKAG2, DRC8, RAB9A, KIF24, TSBP1, MMP13, CASP4, FNDC8, SENP5, PPME1, MSTN, UBXN2B

Decreased expression (849):
INTS3, SLC35A1, LDHD, LSM6, RPIA, PCNA, HSD17B11, RUVBL1, PCCB, COG2, CD320, B4GAT1, CDC20, HMGA2, SLC5A6, PLS1, C5, RPS4Y1, MELK, TIMM9, STK25, C2CD5, HMG20B, HEATR1, GALE,
STUB1, DECR1, SPAG4, MAPK13, ASCC3, CNDP2, NISCH, LBR, AKR7A2, NUP85, CCNA2, NNT, DDB2, PLK1, TCEAL4, SLC2A6, CCNB1, MRPL19, MRPL12, ENOPH1, PLCB3, MYBL2, ADO, ACOD1, ACAA1,
AGL, NUP133, GLOD4, PSMG1, SCCPDH, DDX3Y, TOP2A, STMN1, MRPS16, IARS2, HS2ST1, SKIC2, CDK1, PAFAH1B3, MYLK, CDK4, SUV39H1, HADH, STAP2, MAD2L1, ERO1A, TCERG1, CASP7, DSG2, CDC25B,
COG7, POLE2, ACY1, BCS1L, SPDEF, UROS, MYH10, ZDHHC6, MAP3K4, POLR2I, PSME1, SUCLG2, POP5, ITGB1BP1, AGMAT, CHMP6, SLC35F2, PGM1, PARP1, PRKDC, ALDH18A1, NRIP1, SLC38A10, PCBD1, MTHFD1,
RSU1, APEH, NCAPD2, TRIP10, MTG1, ASF1B, ENTPD6, PFAS, DLGAP5, NDN, ASL, FKBP3, PYCR1, ATRAID, EXT1, COL6A3, MDN1, DNAAF5, TFDP1, QTRT1, CD44, NIPSNAP1, ETFB, PUM2, ZNF318,
THYN1, ACO1, EBNA1BP2, PLEKHJ1, SLC9A8, DCK, PIGF, MRPS2, MMD, CHMP4B, SACM1L, SPDL1, TSEN2, MAGED4B, TUBG1, NCK2, KLHDC2, KRT20, SNRPA, TRMT61B, ECHS1, MCF2L, BLMH, E2F5, GALT,
CETN3, TRIP13, DTYMK, DNMT1, FDXR, COA3, MRPL4, ACP6, NPY5R, DHRS11, IBTK, TSKU, PLOD3, GCSH, CCDC90B, ZWINT, COG4, PDHB, DHFR, GINS1, ANKRD27, ELAC2, HMGN3, BCKDHB, SPG7,
CRYZ, FABP1, ZEB2, TBC1D16, NAT10, SCAND1, MRPL23, MACF1, NAP1L3, ATIC, SLC7A5, MYCBP, LRIG1, NUP54, APOH, HYOU1, TSPAN4, UBP1, PNKP, ZW10, ZCCHC24, LSM5, PDCD11, PCM1, CENPX,
GINS2, TMEM97, CDC73, ZNF587, FAH, GATD3, TTC38, TXNDC9, GLT8D1, TCTN3, IL33, MRTFB, FIS1, PDIA6, TRMT5, SARS2, MXRA5, ATP7B, SMARCC1, CASP3, RANGRF, PYGL, EMC9, ARPC1B, NUP37,
WDR77, LAGE3, MOK, SLC35G2, LRP10, PEPD, PDF, MAN2B2, SLC37A4, LAMB1, CEBPA, GAA, HEBP1, NFS1, ALG6, TDP1, GYG2, SMC6, PPIC, PDZRN3, NME3, MTMR11, RBP4, EMC2, NTS,
MPV17, PECR, ACADVL, TPCN1, COPS7B, PREB, LUM, NENF, PCK2, ITPA, ABAT, NUP93, PDE6D, DCPH1, CIB1, MCM6, ELAVL1, ITM2A, MCM7, CDKN3, CEACAM5, NSMCE4A, HSD17B10, USP22, PIGK,
HNRNPA2B1, UBE2C, HMGB3, GCDH, TMEM120B, RAMP3, BRCA1, GTF2H5, HNRNPA3, MRPS7, HDAC6, SLC24A3, RBFA, EEF2KMT, SRMS, F3, LSM8, TOP2B, COQ3, WDR12, RABL3, PSME2, LAMTOR2, POLE, MAGED1,
UGGT1, CHST2, XPO1, NT5DC2, UFL1, SLC35B1, HLA-DRB4, SEPHS1, TFB1M, DPY19L1, LXN, SERPINA1, APOB, MNAT1, DNPH1, IFRD2, SOAT2, MMS19, KANSL1, ITIH2, FAT4, POLK, ECT2, CPSF4, SLC9B2,
ADAR, HMMR, CHEK1, SPTAN1, DYNC1H1, LPGAT1, SIGMAR1, FGL1, PUS7, MN1, GSPT2, ACTR1B, PEX11B, SEC23A, GCH1, CYBA, LGALS3BP, RNASE4, NPY, PTPRM, VCAN, IDE, MINPP1, IGFBP4, NIT1,
NDUFAF3, SKIC8, AGR2, RRP9, KRT19, BIRC5, CPOX, PMS1, STOML2, NACC2, PPP2R3C, KIF11, LRRC61, LGR5, TRAPPC4, TMC6, EIF4E, TMEM47, TCTN1, KHK, FGFR4, DHCR24, S100B, GTF2E1, SCARB1,
PLSCR4, TP53BP1, COG5, CTBP1, ABCD3, CRTAP, PIP4K2B, NTM, NEMF, MINDY1, IPO4, EHBP1, PHC1, STAMBP, APOC3, SLC30A9, TFF3, KIF2C, LHFPL6, ISOC2, CEP55, TRIM9, UBR7, NCOR1, HDAC1,
EPS8L3, HOOK2, PUS1, EXOSC8, AMT, SPAG16, FOCAD, MARCKSL1, MIS18A, DOCK1, FCGBP, CNIH3, ABCC10, SUOX, NUDT6, PGAM4, NUP210, PROS1, NDUFA3, CDK2, SELE, SLC35E2B, TPX2, PCCA, DERA,
HSD17B8, LPP, SLC2A10, KIF14, MSH6, IFT52, TRANK1, SLC25A20, PAXIP1, SIRT3, DHPS, TASOR, SNX17, CNN1, PPM1G, TNFRSF11B, SMARCA4, B9D1, EXTL2, BET1, TNS3, LYSET, FARP1, KDM5D, SHFL,
FAM193B, MGMT, ITGB5, MYO10, OAS2, CHL1, PDZD2, DBNDD2, ASPSCR1, VIL1, SLC25A11, STXBP2, LSM2, ISYNA1, DTL, POC1B-GALNT4, FGA, SIRAL2, LGALS4, CCND2, CTDSP1, NDUFA10, TRAPPC12, COPS6, ACVR2B,
RRM2, FTSJ1, PBX1, SUCLA2, HECTD4, PITRM1, RAB20, GPX2, TIMM13, EHHADH, VRK1, KRCC1, SCUBE2, TMEM260, THOC7, PYGB, TMX1, PCYT2, CARM1, POLD1, SRSF7, OLFML3, SALL2, ITGAE, ZFTA,
CEMIP2, ILF3, HJURP, ANKRD17, TMED10, CENPA, RAB15, ADGRL3, SEC16A, U2SURP, DHX30, CTNNB1, FTO, DIP2C, TYR, CHEK2, L1TD1, FXN, TENM4, MCM10, ATP5MC3, NCAPH, WDR11, MYO1D, SYNCRIP,
FAHD2A, ABCB6, CARHSP1, ICMT, NPM3, DAZAP1, SERPINE2, TPM1, RDH14, STAT1, HIKESHI, GPX3, SRPX, CAAP1, MECR, GCN1, ASMTL, BRD7, TTLL12, MRPS27, DIXDC1, NFIL3, DEFA5, NUDCD3, GMPPA,
MANSC1, PDSS1, GGPS1, VPS45, TRAF5, SUMO4, VKORC1, ABCE1, GLDC, ACSL5, POLR2G, LSM7, ZNF443, MRPS30, POLR1A, PCYOX1L, ELP4, TIA1, PIK3R4, CNNM3, UQCR10, RB1, BCL2L14, FAM216A, HSPBP1,
FRYL, LHPP, SRSF3, MMP24-AS1-EDEM2, AKR7A3, FUT8, FBXL12, MYH11, EDEM3, LSM4, PRMT1, PPP1R7, USH1C, POLR3K, APRT, SRSF9, HCLS1, TMEM106B, DCXR, ARPC1A, PIP5K1B, CCND1, EP400, RPS27L, CCNH,
CERS1, PARN, SPAG7, TIMELESS, VILL, PPP3CB, SYBU, IRS1, TFF1, DYNLL1, MRPL16, LANCL1, AASS, RNF128, HIBCH, PLCB4, PTCD3, SLCO4A1, CGREF1, CENPM, DNMT3B, KIF13B, POGLUT1, PFN1, PCSK7,
XYLT1, EIPR1, TMEM176A, TBC1D8B, DEFA6, FLNB, SCG2, KIF15, BZW1, HMGCS1, CFI, MRPS31, PLAT, DSCC1, ABCB4, ENTR1, AURKB, GTF3C1, GNE, APOO, TRAF1, PGAP2, AHSG, TKFC, USP11,
RELN, DLAT, PTBP1, NLRP4, ACTR6, ACADM, TMEM106C, PSD3, NUDT11, AP5M1, ITGA7, ASAP2, SYNE2, TNFAIP6, GNPAT, NDC1, MDC1, NFE2L3, GSTK1, HNRNPD, CYFIP2, COMMD10, MEGF8, MST1R, MAP4K3,
BUB3, DNAJC15, MUC2, MBTPS1, SEMA3A, TSPAN8, PTPRG, MIDEAS, REG3A, ABCB1, CXCL12, R3HDM2, MLH1, FERMT1, DKK3, FOXA2, SSPN, NIPSNAP2, NPY1R, SLC39A14, PMM1, SLC23A1, ARMCX6, KANK1, COPS7A,
GGT5, ECH1, COQ2, PLTP, RBM34, CAPRIN2, SEPTIN11, ACOT2, VOPP1, WASF1, TYK2, ASPM, LCAT, PRPSAP2, SS18L2, IPO5, MRPL58, RRP1B, GEMIN2, TTC28, CLCA1, TRAPPC13, SIAH2, RPA3, COL1A2,
SDHB, DUS1L, MLPH, YKT6, PAICS, OAS1, POT1, SF3B3, CAPN10, TMEM177, SRSF2, CYP2J2, ERLIN2, DONSON, DMBT1, TMEM214, A1CF, EREG, SEMA3G, ANAPC10, ZNF32, ACOX2, MTTP, NEK4, CLIP3,
SLC25A24, C1GALT1, CROT, C1QBP, KIF4A, MSMO1, PRKD3, HAUS7, RNPS1, TBPL1, JPT2, ADH1B, METTL18, STOML1, MRPL46, CHFR, BUB1B, MINDY3, EIF2B4, KNTC1, PRMT3, FANCI, CRMP1, NEO1, SLC27A5,
PEBP1, PRPF31, NELFB, REG1A, ATM, TNFRSF21, SPINK4, TLCD3A, IMPDH2, G3BP1, LAMC1, DARS2, MRPS33, DDHD2, SPIN2B, TOR3A, SPA17, CDCA8, ARL6IP4, ZNF606, TXLNA, APLNR, SSBP1, NDUFAF4, FARSA,
AGFG1, GMFB, MT1M, MRPL3, ADH6, TRRAP, MCM4, CUTC, RRP15, KCNH2, CCL20, ZNF692, RIOX1, ST8SIA1, FBXL4, TSPAN1, VTI1B, UBA3, ICAM2, ZNF415, KTN1, ZBED1, IRF3, HEATR3, POLA1,
CDH2, FGG, TCEAL1, CYP3A4, NCKAP1, LDAH, FDFT1, PRAF2, CRISPLD2, GRSF1, FKBP11, PRPF8, REC8, CZIB, HPD, SPRY1, PSMA3, AGAP1, ZBTB38, ANXA10, GPHN, GOLPH3, DCLRE1C, FAM131B
